# Almonertinib (mesylate)_NCI-H596

Organism: Homo sapiens
Source: Harmonizome dataset Tahoe Therapeutics Tahoe 100M Perturbation Atlas
Set type: drug perturbation
Association: gene-drug perturbation associations by differential expression of gene following drug perturbation
Measurement: gene expression by RNA-seq

Almonertinib (mesylate) perturbation in NCI-H596 cell line (Tahoe Therapeutics)

Increased expression (100):
GBE1, HSP90B1, LAMC2, FBXO11, PTBP3, WDR45B, JUN, NAMPT, AP3B1, CAPZB, ROBO2, MSI2, HNRNPA2B1, H1-0, FNIP1, SCLT1, DDX17, PKM, COG5, HDLBP, CTNNA1, KDM3A, SNX9, CTNNB1, NAP1L1,
LARP4B, MARCHF6, MARK3, MON2, CUL3, PDIA6, PNISR, RND3, HSPA9, PPFIA1, MDM2, TENT5A, PGK1, ZNF292, NUP58, DYNC1H1, SREK1, GPBP1, USP9X, RBM39, PAN3, UBE2E1, FAT1, NDRG1, TXNIP,
HNRNPA1, DNAJC5, ADAR, RLF, SET, AKAP12, IBTK, IGF2, PMEPA1, EZR, SRSF4, CALR, STRN3, TMTC2, BRD4, FUBP3, B2M, ADGRB3, PTPRD, GOLGA4, ZMYM2, TJP1, MKLN1, P4HA1, GPRC5A,
TMEM41B, SMG6, LDHA, ZNF638, LIMCH1, PTK2, PPFIBP1, MYH9, PEAK1, LRBA, SPTBN1, IGF2BP3, GLS2, SRPK2, AKAP9, RPS6KA3, ANXA2, ZMIZ1, RNF115, POM121, NEDD4L, ADAM10, PPP6R3, TM4SF1, PTPRJ

Decreased expression (100):
PDE4D, FN1, EFNA5, MAML3, ASPH, IMMP2L, PSD3, CD55, IFIT2, LRP1B, VIM, NKD1, RPS6, ADARB2, VCL, EGFR, TMSB10, PDLIM5, PTPRM, PPP3CA, MYO1E, GPC6, FNDC3A, CDH13, FTL,
ATXN1, NSMCE2, ACTG1, STC1, ATP2B1, RPS27A, DOCK4, SPOCK1, RORA, RPL35A, CMSS1, NIPBL, ROBO1, THSD4, SEC31A, PUM2, RPL11, PRKCA, ARIH1, SRGAP1, ASAP1, NR3C1, LRRFIP1, PM20D1, RPL12,
ITGB1, S100A10, NHSL1, RABGEF1, ADAMTS6, NFAT5, GMDS, CUX1, GRIK1, RPLP2, RERE, RPS16, HMGA2, ERRFI1, CSNK1E, NT5C3A, PLOD2, USP3, PTGS2, TIMP3, GNAS, DPP10, RAD51B, RACK1, BHLHE40,
JAK1, RPL34, HNRNPC, ZC3HAV1, PDE3A, MT2A, ERO1A, AOPEP, CALM2, ERC2, ZSWIM6, RPLP0, NPEPPS, VPS13B, TGFBI, ZMYND8, EXT1, HDAC8, EIF4G2, BRWD1, BRIP1, CACNA2D3, PITPNC1, FBXW7, KAT6B
